Organism: Homo sapiens
Source: Enrichr library LINCS L1000 Chem Pert
Set type: genes differentially expressed after treatment with a drug or compound
Resource: https://clue.io/

Up-regulated or higher (135):
TSPYL5, LYPD1, SCD, TMT1A, TBX2, NIPSNAP1, ABAT, TST, LTF, SESN1, CYFIP2, PROM1, GSTA4, QPRT, ADH6, DPYS, MAGED2, ALDH1A1, CHI3L2, ACSF2, SLC4A4, VAT1, PDZK1, ID2, BHMT,
APOA1, CAT, GLUL, C5, HCP5, LMO2, PBLD, CEACAM5, PIK3R1, COBL, ANG, SPINK1, HMOX1, DUSP1, AKR1C3, AKR1B10, SOX11, FOXO4, ADGRG1, PAH, IRF9, ALDOC, RABGAP1L, PON3, GPM6B,
PHGDH, SERPINA6, TSPAN7, GATM, ALDOB, RARRES1, EPHX2, REC8, PAPSS2, IFI27, ACSL1, ERBB2, SERPINA1, FGG, SLC2A5, AKR1C2, UGT2B28, SERPINA3, SULT1A1, KLHDC2, PSMB8, BBOX1, GPER1, AKR1C1, FXYD2,
EPM2AIP1, TMSB15A, CIDEB, TRIL, BEX1, SYNE2, PTGS1, WWOX, RBKS, HMGN3, ACAA1, AOC1, COL21A1, CDK5RAP3, ADGRG2, MINDY1, AK4, PARP2, CDH1, MSMO1, MAGED1, GSTP1, PDZK1IP1, STXBP2, DDIT4,
CFB, TSPYL4, SIDT2, NFIL3, GPRC5B, KANK1, SLC1A1, MAF, FADS1, GSTA1, CDH2, DHRS7, SLC7A7, APOE, S100A10, MVP, PRKCA, PDLIM1, RHOBTB3, CFI, HDAC6, AOX1, MTMR11, AGT, APOC3,
FGB, HMGCS1, CEACAM6, PIPOX, BLNK, TF, FABP7, ATP1A2, OPN3, S100A9

Down-regulated or lower (78):
ADAM9 ADM BAD CAMK2N1 CCDC86 CCN1 CCN2 CD9 CEMIP2 CLIC2 COL15A1 COL6A3 DPH2 DUSP5 DUSP6 EIF1AX EIF5A ELK3 ENO2 ENOPH1 ENPP2 ERG EXOSC4 FBN1 FCER1A
FHL2 FOSL1 GAL GEM GRWD1 HES1 HHEX HK2 HOPX HOXB6 ICAM1 IER3 INPP1 ITGA6 JAG1 JCHAIN KRT18 KRT8 LUM MAFF MAGEA3 MIR22HG MMP9 MYC NOLC1
NQO1 NRN1 NXN PDE2A PFDN2 PHLDA1 PHLDA2 PNO1 REXO2 SDC2 SHC1 SLC16A3 SLCO4A1 SLIT2 SPTAN1 TCFL5 TFF3 TGFBR2 THBS1 THY1 TMEM123 TMEM126B TNC TSPAN4 TWIST1
TXN VIM WASHC5

Set: LJP008 HEPG2 24H-PD-0325901-0.37
